Set: Markers Present In Endo Xdh Endothelial Cells PMID26727548
Species: Mus musculus
Database: Enrichr library HDSigDB Mouse 2021
Study: PMID:26727548
Set type: gene signatures collected for Huntington's disease research
Resource: https://www.hdinhd.org/

Genes (17):
Adgrl4, Ahnak, Cd93, Exosc7, Fas, Fli1, Flt1, Hmgcs2, Id1, Ifitm2, Nostrin, Paqr5, Pglyrp1, Ptprb, Slc16a4, Sparc, Tbc1d4
